BRD-K01121114_AT-MLPCN CSC-006_HA1E_24.0_h_10.0_um
Homo sapiens, Harmonizome dataset LINCS L1000 CMAP Signatures of Differentially Expressed Genes for Small Molecules

Set type: small molecule perturbation
Association: gene-small molecule associations by differential expression of gene following small molecule perturbation
Measurement: gene expression by L1000 assay

Increased expression (61):
MME SHMT2 NEAT1 PMAIP1 EIF2S3 IFITM1 DDX17 FBN2 MTHFD2 CRABP1 IFITM3 GDF15 SNHG32 PHGDH NARS1 RTCA YARS1 PIK3CA HSPA1A OGT DNPH1 ARHGEF2 CLDN7 AARS1 PCK2
CEBPB 1060P11.3 DDIT4 ADIRF GTPBP2 LPL CBS PSAT1 IFRD1 SLC7A11 TRIB3 CDKN1A RPS6KA2 PSPH ABHD4 TSC22D3 NKG7 WARS1 SLC7A5 TERF2IP CARS1 TRPS1 MKNK2 SARS1 CEBPG
IARS1 SLC3A2 EIF4EBP1 XPOT ZIC1 RBCK1 EFS ASNS CD36 TXNRD1 ASS1

Decreased expression (98):
ACAT2 ACKR3 ADD3 ADM ALDOA ALDOC ANGPT1 BHLHE40 BHLHE41 BNIP3 BNIP3L CA9 CCL2 CD58 CHERP CKB CLINT1 COL5A1 COL6A1 CSRP2 CXCL14 DHCR24 DHCR7 DPYSL3 EBP
EGLN3 EMP2 ENO1 ENO2 ERAP2 F2RL1 FAM162A FGFR3 FZD7 GATA6 GJA1 GPRC5A GPRC5B GRWD1 GSTM3 H2BC12 H3-3B HILPDA HMGCR IDI1 IGFBP3 IGSF3 INSIG1 KDELR2 KDM4B
KIF20A KLF10 LDLR LOXL1 LRRC59 LSS LYPD1 MAN1A1 NDRG1 NNMT NREP NRN1 OAT P4HA1 PDK1 PFKFB3 PFKP PGK1 PGM1 PKM PLAT PLOD2 PMEPA1 PPP1R3C PRAME
PRSS2 PRSS23 QPCT RHOB RPL37A RPS11 SC5D SCD SLC16A3 SLC2A1 SLC2A3 SLC6A8 SORD SOX4 SPAG4 SQLE TFF1 TMEM158 TMEM45A VCAM1 WFDC2 WNT5A ZMIZ1
